Set: BRD-K67484673_1H-Indazole-3-carboxylic acid, 1-[(4-chlorophenyl)methyl]-;50264-86-3 BRD-K67484673_PC3_6.0_h_10.0_um
Species: Homo sapiens
Database: Harmonizome dataset LINCS L1000 CMAP Signatures of Differentially Expressed Genes for Small Molecules
Set type: small molecule perturbation
Association: gene-small molecule associations by differential expression of gene following small molecule perturbation
Measurement: gene expression by L1000 assay

Increased expression (5):
CA1, DDC, GSTA1, LGR5, TFF3

Decreased expression (4):
- CAV1 (caveolin 1)
- CAV2 (caveolin 2)
- SAMD4A (sterile alpha motif domain containing 4A)
- SGCE (sarcoglycan epsilon)
